Gene list: CPC015 SKB 24H-cgk 733-10.0
Species: Homo sapiens
Database: Enrichr library LINCS L1000 Chem Pert
Set type: genes differentially expressed after treatment with a drug or compound
Resource: https://clue.io/

Up-regulated or higher (77):
CHD1L, TMEM39B, ACP1, ACTN2, CHMP4A, GYS1, CCL25, CEP83, EZH1, CD177, ABCA1, GDI2, HNF4G, FRS3, ANP32A, PTK2B, PAX4, IFNA2, FSCN1, CCNE2, CORIN, GUCY1B2, GUF1, MNAT1, CDHR1,
ARID5A, PAX8, SYNGR3, FCAR, FBXL5, HLF, MVB12B, ENTPD1, ABHD4, CACNA1G, ZSWIM1, MBD3, EPN2, ALDOB, ATP2C1, ASRGL1, DCAF10, SLC27A3, BAX, ESR1, FUS, UBQLN2, FCGR2A, ARHGEF3, DNMT3L,
ZSCAN2, SIRT3, FOXRED2, ELAC2, CASP1, PKP3, CPA4, CCND1, RPA2, GRTP1, C5, PLCE1, ETV5, NPC1, DHRS7, EPOR, ERLIN1, ALG8, VIPAS39, TPM1, UBE2C, RBM15B, CRELD2, TRAPPC3, PTPRK,
VEGFA, ATP11B

Down-regulated or lower (151):
NCKAP1, AGRN, ABCE1, DTX2, NPHS2, BCLAF1, HS6ST1, ASB8, AKT1, DNAJC22, KYAT3, NRTN, GSTM1, CLDN15, P2RY2, NALF2, CD7, NRSN2, GABPB1, CDH6, KIAA0509, EPAS1, GMNN, EPOR, COCH,
CMA1, IL22RA1, AK2, ALDH4A1, ESRRA, COPS7B, CIAPIN1, ZNF148, CCDC25, SLC5A6, DECR2, MUC1, RBCK1, ARID3B, ARSD, ADARB1, NOS2, CCDC91, GNAI3, CYP51A1, CALD1, DKK3, RBM6, ATG3, CLN5,
ITPR1, ATP8B2, LHFPL6, CYP2A7P1, IFT81, CTSZ, NAV2, PSMG1, NRP1, ADO, JAK2, ALG12, CNOT8, PTPRF, NPHS1, HLA-DMA, TESK1, MFNG, ALPL, CHL1, TDRD3, PDE4DIP, COPE, EEF1D, COL19A1,
BGN, IL1R1, DMWD, IFI44L, CCL5, EGOT, CCL18, GALNT10, ITGBL1, CAPN10, IDH3G, CDKN2D, ATP9A, COPS8, CLN3, NOSIP, P2RY14, CBFA2T2, IDH3A, CPNE6, DPT, SHC1, IFNW1, CRYZ, CHIC2,
CHD8, CACNB1, LILRB3, HAX1, PIGB, FXYD7, MAP1LC3C, FERMT2, ATXN2L, HAGH, TCF12, WSB1, CCL8, KLHL20, LDB1, NUP98, FRMPD4, CNOT3, TM4SF1, DRD1, SLC14A2, IKBKB, XBP1, CSNK2A1, DOCK6,
AURKA, AIMP2, CSPG4, BMP10, EHMT1, POP4, CHRNA4, GTF3C2, AP1M2, CHST3, ARIH1, GGA1, ATP8A1, OAZ2, IGFBP1, ARHGEF16, NOTCH2, ATP6V0A1, LINC01565, IDH2, NUP133, IL27RA, ARHGEF2, BLCAP, ULK2,
HAT1
